Organism: Homo sapiens
Source: Harmonizome dataset CMAP Signatures of Differentially Expressed Genes for Small Molecules
Set type: small molecule perturbation
Association: gene-small molecule associations by differential expression of gene following small molecule perturbation
Measurement: gene expression by microarray

Increased expression (99):
- ACP3 (acid phosphatase 3)
- ADAM22 (ADAM metallopeptidase domain 22)
- ADGB (androglobin)
- AFDN (afadin, adherens junction formation factor)
- AGPAT2 (1-acylglycerol-3-phosphate O-acyltransferase 2)
- AKAP13 (A-kinase anchoring protein 13)
- ALDH6A1 (aldehyde dehydrogenase 6 family member A1)
- ANXA2P3 (annexin A2 pseudogene 3)
- ASPHD1 (aspartate beta-hydroxylase domain containing 1)
- ATP10B (ATPase phospholipid transporting 10B (putative))
- ATP6V1G2 (ATPase H+ transporting V1 subunit G2)
- BGN (biglycan)
- BLTP1 (bridge-like lipid transfer protein family member 1)
- CALD1 (caldesmon 1)
- CASP1 (caspase 1)
- CD6 (CD6 molecule)
- CDC42EP3 (CDC42 effector protein 3)
- CEACAM7 (CEA cell adhesion molecule 7)
- CFAP69 (cilia and flagella associated protein 69)
- CHRNB2 (cholinergic receptor nicotinic beta 2 subunit)
- CHRND (cholinergic receptor nicotinic delta subunit)
- CLDN1 (claudin 1)
- CLDN14 (claudin 14)
- COL10A1 (collagen type X alpha 1 chain)
- CSF1R (colony stimulating factor 1 receptor)
- CSNK1G1 (casein kinase 1 gamma 1)
- CYLD (CYLD lysine 63 deubiquitinase)
- DCAF4 (DDB1 and CUL4 associated factor 4)
- DCTN2 (dynactin subunit 2)
- DEF6 (DEF6 guanine nucleotide exchange factor)
- EDN1 (endothelin 1)
- EFNA5 (ephrin A5)
- EMX1 (empty spiracles homeobox 1)
- ENTPD2 (ectonucleoside triphosphate diphosphohydrolase 2)
- FBLN1 (fibulin 1)
- FLJ11292
- FUS (FUS DNA/RNA binding protein)
- GABRP (gamma-aminobutyric acid type A receptor subunit pi)
- GDF5 (growth differentiation factor 5)
- GIMAP6 (GTPase, IMAP family member 6)
- GLIPR1 (GLI pathogenesis related 1)
- H3C2 (H3 clustered histone 2)
- H4C6 (H4 clustered histone 6)
- HAPLN1 (hyaluronan and proteoglycan link protein 1)
- HFE (homeostatic iron regulator)
- HLF (HLF transcription factor, PAR bZIP family member)
- HS3ST2 (heparan sulfate-glucosamine 3-sulfotransferase 2)
- HSPA6 (heat shock protein family A (Hsp70) member 6)
- IFFO1 (intermediate filament family orphan 1)
- IFNA8 (interferon alpha 8)
- KCNMA1 (potassium calcium-activated channel subfamily M alpha 1)
- KCNS1 (potassium voltage-gated channel modifier subfamily S member 1)
- KLF12 (KLF transcription factor 12)
- KMT5A (lysine methyltransferase 5A)
- LAIR1 (leukocyte associated immunoglobulin like receptor 1)
- LDLRAD4 (low density lipoprotein receptor class A domain containing 4)
- LILRB3 (leukocyte immunoglobulin like receptor B3)
- LRP12 (LDL receptor related protein 12)
- MAGOH2P (mago homolog 2, pseudogene)
- MEG3 (maternally expressed 3)
- MST1 (macrophage stimulating 1)
- MYLK (myosin light chain kinase)
- NEK9 (NIMA related kinase 9)
- NPY2R (neuropeptide Y receptor Y2)
- PARP3 (poly(ADP-ribose) polymerase family member 3)
- PCDHB3 (protocadherin beta 3)
- PDE6B (phosphodiesterase 6B)
- PDLIM5 (PDZ and LIM domain 5)
- PRB3 (proline rich protein BstNI subfamily 3)
- PRKCE (protein kinase C epsilon)
- PTGER3 (prostaglandin E receptor 3)
- RAB11B (RAB11B, member RAS oncogene family)
- RAB3GAP2 (RAB3 GTPase activating non-catalytic protein subunit 2)
- RABEP2 (rabaptin, RAB GTPase binding effector protein 2)
- RGS7 (regulator of G protein signaling 7)
- RPS4Y1 (ribosomal protein S4 Y-linked 1)
- SCNN1A (sodium channel epithelial 1 subunit alpha)
- SGSM3 (small G protein signaling modulator 3)
- SLC15A1 (solute carrier family 15 member 1)
- SLC66A1 (solute carrier family 66 member 1)
- SLC6A20 (solute carrier family 6 member 20)
- SNCA (synuclein alpha)
- SRPK2 (SRSF protein kinase 2)
- SSTR2 (somatostatin receptor 2)
- SYK (spleen associated tyrosine kinase)
- TBX6 (T-box transcription factor 6)
- TCIM (transcriptional and immune response regulator)
- TCP10L3 (t-complex 10 like 3 (pseudogene))
- TNFSF18 (TNF superfamily member 18)
- TOP3B (DNA topoisomerase III beta)
- TSSK2 (testis specific serine kinase 2)
- TTC38 (tetratricopeptide repeat domain 38)
- TUBA3C (tubulin alpha 3c)
- TUBA4B (tubulin alpha 4b)
- VARS1 (valyl-tRNA synthetase 1)
- VPS37A (VPS37A subunit of ESCRT-I)
- WNT2 (Wnt family member 2)
- WSCD1 (WSC domain sialate O sulfotransferase 1)
- ZCCHC24 (zinc finger CCHC-type containing 24)

Decreased expression (98):
A4GALT, ADAM15, ALDH3A1, ALS2CL, APOLD1, ASPN, BAG4, BCORL1, C1orf159, CALB2, CD3D, CEP85, CHRM3, CLCA1, CNR2, CTSE, CUL9, CYP26A1, DAPP1, DBR1, DNAJA4, EFNA3, ENTPD7, EPB41L5, EPHA2,
F3, FAM222B, FBXL15, FBXL7, FBXO31, FCER1A, FUZ, GALK1, GCNT2, GLDC, GLS2, GNAI2, GNAZ, GNB1L, GPR3, GPR87, GSTM2, HAMP, HAND1, HIRA, HMOX1, HOXA4, KHDRBS2, KPNA4, KRT13,
LOC390998, MADCAM1, MB, MOCS3, MTERF4, MUC3A, NALF1, NALF2, NECTIN3, NELL2, NPM3, OPRPN, OR7E47P, PACSIN3, PCDHA9, PHEX, PODXL2, PRSS16, PRSS53, PTPRU, RAB3A, REEP4, RIPK1, RNF208, RPAP1,
RPL23AP32, SETMAR, SFRP5, SLC17A5, SLC20A2, SPINK4, SPRYD7, SYNC, THBS3, TMEM212, TRPC4AP, UBQLN4, UPK3B, VASH1, VASH2, VAV1, VCPIP1, WDR76, ZNF205, ZNF446, ZNF516, ZNF692, ZNF747

Gene set: meglumine-6445
